# Up-regulated Genes In Cerebellum Of Dox Treated FRDAkd Mice At 12 Wk GSE98790

Organism: Mus musculus
Source: Enrichr library HDSigDB Mouse 2021
Set type: gene signatures collected for Huntington's disease research
Resource: https://www.hdinhd.org/

Genes (9):
Aldh1l1 Slco1c1 Apoc1 Fbxl3 Hspa2 Cav1 Crip2 Vcam1 Idh2

Study: GSE98790
